AD-38-OG44_0.01uM
Homo sapiens, Harmonizome dataset NIBR DRUG-seq U2OS MoA Box Gene Expression Profiles

Dose=0.01uM, Bempedoic Acid, ATP citrate lyase inhibitor targeting ACLY (Novartis, 10472693)

Link: https://pubchem.ncbi.nlm.nih.gov/compound/10472693
Set type: drug perturbation
Association: gene-drug perturbation associations by differential expression of gene following drug perturbation
Measurement: gene expression by RNA-seq

Increased expression (7):
PHPT1 RPS21 RPLP2 NME1-NME2 GAPDH APRT RPS29
